Gene set: CPC011 PC3 24H-calcitriol-10.0
Species: Homo sapiens
Database: Enrichr library LINCS L1000 Chem Pert
Set type: genes differentially expressed after treatment with a drug or compound
Resource: https://clue.io/

Up-regulated or higher (54):
- ACSBG1 (acyl-CoA synthetase bubblegum family member 1)
- ADCK2 (aarF domain containing kinase 2)
- ADD3 (adducin 3)
- ADH5 (alcohol dehydrogenase 5 (class III), chi polypeptide)
- AFF1 (ALF transcription elongation factor 1)
- AKT1 (AKT serine/threonine kinase 1)
- ALDH3A1 (aldehyde dehydrogenase 3 family member A1)
- ALDH3A2 (aldehyde dehydrogenase 3 family member A2)
- ANKRD12 (ankyrin repeat domain 12)
- ARRB2 (arrestin beta 2)
- ASCL3 (achaete-scute family bHLH transcription factor 3)
- ASIC2 (acid sensing ion channel subunit 2)
- ASRGL1 (asparaginase and isoaspartyl peptidase 1)
- ATF1 (activating transcription factor 1)
- CCL18 (C-C motif chemokine ligand 18)
- CCL5 (C-C motif chemokine ligand 5)
- CCNC (cyclin C)
- CCND1 (cyclin D1)
- CCR9 (C-C motif chemokine receptor 9)
- CD33 (CD33 molecule)
- CD81 (CD81 molecule)
- CDC25B (cell division cycle 25B)
- CDH2 (cadherin 2)
- CDKN2D (cyclin dependent kinase inhibitor 2D)
- CENPS (centromere protein S)
- CGREF1 (cell growth regulator with EF-hand domain 1)
- CLN3 (CLN3 lysosomal/endosomal transmembrane protein, battenin)
- CNKSR1 (connector enhancer of kinase suppressor of Ras 1)
- COL1A1 (collagen type I alpha 1 chain)
- CRBN (cereblon)
- DBH (dopamine beta-hydroxylase)
- DENR (density regulated re-initiation and release factor)
- DOCK6 (dedicator of cytokinesis 6)
- DPT (dermatopontin)
- DPYD (dihydropyrimidine dehydrogenase)
- EHMT1 (euchromatic histone lysine methyltransferase 1)
- ETV2 (ETS variant transcription factor 2)
- FBXO9 (F-box protein 9)
- FDFT1 (farnesyl-diphosphate farnesyltransferase 1)
- H4C4 (H4 clustered histone 4)
- HNRNPH3 (heterogeneous nuclear ribonucleoprotein H3)
- IGFBP1 (insulin like growth factor binding protein 1)
- LINC03124 (long independently transcribed non-coding RNA 3124)
- MAGOHB (mago homolog B, exon junction complex subunit)
- MVB12B (multivesicular body subunit 12B)
- NNT (nicotinamide nucleotide transhydrogenase)
- NOP14-AS1 (NOP14 antisense RNA 1)
- NOS3 (nitric oxide synthase 3)
- NOSIP (nitric oxide synthase interacting protein)
- NPHP4 (nephrocystin 4)
- OR2B2 (olfactory receptor family 2 subfamily B member 2)
- PLEKHH3 (pleckstrin homology, MyTH4 and FERM domain containing H3)
- PTK2B (protein tyrosine kinase 2 beta)
- RAC2 (Rac family small GTPase 2)

Down-regulated or lower (12):
ARID3B C8orf44 CASKIN2 DENND3 DHRS9 DPF2 EED EFHC1 HAVCR1 LPGAT1 NPRL3 SHC1
